Set: GSE214931 4 V 5 TEMOZOLOMIDE HUMAN
Species: Homo sapiens
Database: Enrichr library RummaGEO DrugPerturbations 2025
Study: GSE214931
Set type: genes differentially expressed after treatment with a drug or compound
Resource: https://rummageo.com/

Up-regulated or higher (431):
LCP2, CTDSPL, AGXT, AFAP1, GOLGA8G, TUFT1, GAD1, KRT15, SPAG7, PDE4B, KCNK2, ACVR1C, L1CAM, SNX24, RETREG1, ZEB2, NEB, FBXL7, ABLIM3, CLYBL, HLA-B, LTAP1, CCDC92B, PITRM1, ENTREP1,
NANOS1, TBC1D8, ADD2, KALRN, RBM18, PID1, SLC16A6, JPH1, ATRNL1, ACSL1, NGF, WNT7B, ASAH1, GALNT5, CAMK2D, DYRK2, BHLHE41, FCHO1, OPTN, RAB9A, ATP5MG, MCTP1, PGBD5, PDE10A, APBA1,
CSMD2, PPP4R4, DRD2, POLR3C, PPM1H, NTM, RNF14, NETO1, PATE4, IFIT3, PPARGC1A, RIOK3, SCN9A, MYO7B, KCNH1, FN1, FYN, FAM90A23, MYC, TSC22D1, CCN3, CRISPLD1, GPNMB, OXGR1, SBSN,
NANS, NR4A2, RAB29, FMNL3, TMEM178B, TRAK2, PLPPR4, WDR72, PARVG, DOP1B, PHLDA2, NDNF, ITGB4, PSMA5, TSHZ3, RAB13, SLC12A7, INHBB, CXCL10, MTCH2, ZNF641, TRIML2, MYL12A, MSANTD3, LAMP5,
PLSCR1, KLF4, FCMR, PNLIP, SHISAL1, PITHD1, CARD16, FUNDC2, MAGEA10, UGT8, NUP62CL, FAM90A9, TMEFF2, CCN5, SATB1, PLAU, NFASC, BTF3L4, SNCAIP, OLA1, HLA-F, RAB32, SLC4A10, CRHBP, RABIF,
SIPA1L2, IER3, PPP3CC, TRIM9, PAPPA, MPZ, MERTK, LMO4, BIRC3, RNF180, ADCY8, ADPRM, ZCCHC17, CHGB, SERPINA1, PNLIPRP3, PLPP6, C14orf132, MEF2A, GUCY1A2, FAR2, PRUNE2, TRAF1, IL18, EPB41L4A,
ZNF547, CLCA2, MEF2C, ATP6V1G1, DRD1, HCN2, ZNF57, CRACD, GALNT15, PLCL2, TCTA, CADM1, MRPL15, PLPP3, MTURN, PLXNC1, HTRA3, PIP4P2, PCLO, RASGEF1A, MAGEL2, LIMS1, MDFIC, NFKB2, IFIT2,
FBLN2, GFPT2, ESRRG, THBS2, ITGA4, CCM2L, ZNF521, RPS27L, PLGRKT, CHRDL1, CA8, SLC22A23, PATE3, BOD1, SAMD5, GPX1, ZNF473, RASGRF1, CDK15, RELB, ETV1, RSU1, BORCS7, CNTN5, C11orf98,
SPRY2, FAM184A, MED19, ADAMTS17, ANKK1, DNAJC6, EPHB1, ZC3H12C, KCNIP3, MSR1, ZBTB18, TBC1D4, TRIM7, RBX1, STX3, TMSB4X, FGF12, PTPRM, EPHA5, PAX8, CLIC2, SRGAP1, NPAS2, CACNA1C, PROX1,
BACH2, SCG2, STAC, TAF12, STX7, AK5, ENO2, EYA2, CRACDL, LRIG1, GARIN1B, NSMCE2, CCDC169-SOHLH2, VAT1L, GAREM1, HYLS1, ABLIM1, MEGF6, TMEM182, CHST3, STK32B, PCBP3, FRMD5, DAAM2, DTNBP1,
TMEM255B, METRNL, SVIL, SDK1, PARM1, PKIG, TP53I11, ELMOD1, MARK1, TRNAU1AP, PTS, EPHB3, ZNF490, RAD51C, JUN, NGFR, SMAD6, CLMN, GLUL, C5orf24, FAM81B, CHCHD7, AADAC, CREB5, LTBP3,
DAPK1, ARHGEF16, SAP18, PLCB1, RPRD1A, CARS2, CTPS2, OLFML2A, ZNF274, HSPA12A, SNED1, KCNS3, MCC, SEMA5A, C3, TPM1, NAP1L1, PKN3, ABTB2, PPCDC, SLC22A15, NTRK3, DNAH6, SCN1B, YBX3,
CPEB4, TFAP2C, ACTN2, NBPF14, TBX3, LAMA1, TMEM132D, DSEL, COLEC10, RAB3IP, COPRS, VIT, RSAD2, SEMA3E, VWA5A, GFRA1, TAF9, LYPD6, TOX4, PAX1, MAN1A1, ITGA7, TRIP4, ST8SIA2, LONRF2,
CPEB2, ABCA12, TNNC1, STING1, SH3GL2, ARHGAP6, ACSS3, RGCC, KCNK15, GSTO1, MRPL58, EBI3, PLBD1, IFI27L1, MRPL41, RGS10, MAF, PPP1R3B, VGLL3, RNF182, SOX13, PFDN2, SH3GLB1, LIN7A, SCUBE1,
HTRA1, CSRP2, H4C15, CPVL, TMEM71, CACHD1, SHB, UBE2E2, CYB5R5, MAFB, ZNF197, RRAGC, KLF6, ELOVL7, CPZ, COL4A4, LRRC55, PKIA, SLC6A11, SLC25A4, PLK3, PLXNA2, NLGN1, SERPINB8, P2RX5,
CHKA, WWOX, PRDM8, MAFF, PRSS12, CLCA1, RAB27B, SPHK1, LRRC2, HDAC9, ZNF608, GNPDA1, TINCR, BAIAP2, POU6F2, MAP4K4, IRS2, CSRNP3, SNAI2, EBF1, DOK6, LRRC3, SMIM29, RWDD1, GNAO1,
IL20, MFGE8, SPSB1, KLHL4, EDIL3, KRT7, ANKFN1, PHACTR1, SERPINB4, GAS1, MOSPD1, DACT1, ZNF804A, BCL11B, OLFML2B, CYTH4, ARL4C, ATP8B4, ARC, DYNC1I1, CCDC172, KCNJ12, KHDRBS3, CYCS, RGS9BP,
AMPH, SSC5D, RTN1, SH2D5, RAP1GAP2, NCAM1

Down-regulated or lower (1223):
PPP4C, RUSF1, PRKCSH, DCAF16, DIXDC1, JAM3, SEC14L4, BRWD1, ITPR1, FBL, GPRIN1, JAM2, FGFR2, WDR46, POLR3E, PTK6, SEMA4G, PWWP3B, CCPG1, MBOAT1, PTCHD1, HECW1, ZNF512B, SCFD2, ALPK2,
ARMCX2, FER1L6, ARG2, CHD9, CHPF2, PHLPP2, CLEC16A, ZP4, GFOD2, MBLAC1, MTG2, GPR63, MACC1, PIWIL1, F12, NAPSA, TIE1, LMLN, SLC27A3, TRPC4AP, COQ7, CCDC121, RHBDD2, MEAK7, DIPK2A,
PLCB4, HCLS1, IFT70A, SFPQ, LDB2, ARID1B, DHX58, PBX2, EPN3, EXOSC6, NCOA1, WDR90, LDOC1, NEK11, ST8SIA1, OAS1, EDNRB, LRRTM4, CDH10, SLC25A21, FRMD4B, ACTR3C, ERCC4, ZNF573, ZNF862,
FLYWCH2, KITLG, MOB1A, DNM1, B3GNT5, BGN, DEXI, RBPMS, SON, ZNF263, GPC4, VWA7, ZNF717, PDP2, GBE1, CDH12, EN1, NOMO3, PTPRA, TRMT61B, GID8, QPRT, ID1, CORO6, MMP16,
ARHGEF17, AFDN, SLC52A3, SRSF1, CLDN23, FIS1, SUMF1, ROBO2, VIPAS39, TFEB, ROM1, TMEM129, ZC3HAV1L, SNAI3, STRA6, CBR4, TLCD2, COL21A1, CLCN2, AFG1L, SH2D3A, CD80, DDX56, PFKL, FGF7,
ABCB6, CPNE1, RNF150, GAL3ST4, FZD4, GAS7, PRAME, P4HA1, PEX12, GCLC, GPC6, GREB1, FCN2, GLYR1, OSGIN1, WWP2, TMEM223, B4GAT1, EMILIN1, EHBP1, TTLL6, HLCS, COL3A1, PRICKLE1, FOXC1,
FSD1, BRSK1, PTPRG, C2CD4D, TFF2, BIRC6, NAA60, HEATR3, LCA5, IST1, SEZ6L2, NRBP1, PEX11A, NAALADL2, CREBBP, TNS2, MYADML2, POFUT2, CIAO3, EPB41L1, TRAFD1, CDH11, RBM23, GLB1L3, THUMPD1,
LMOD3, CYREN, EFCC1, GKN1, HSD17B2, TTC31, IAH1, SRCAP, ANKRD7, LRFN5, UBE2G2, GTF3C1, ALG1, DOK1, QSOX1, ARMC2, ORAI2, DCAF8L2, RGPD1, PRSS35, TTPAL, GFI1, KCNG4, SLC25A35, DUS4L,
HLA-DRB3, NSD1, SLC49A4, ANGPT4, EXOC6B, ABHD1, HM13, PCDHB12, NRTN, TBXAS1, COQ8B, ZDHHC1, NAGLU, NMRAL1, UQCRC2, DNAAF2, FOXL1, ZMYM3, AKR1B15, KCNN3, F2RL2, DHRS4L2, COL1A2, TMEM67, ZNF727,
MGMT, DYNC2I1, ALDH1A1, MYLK4, WDR88, FOLR2, RIMKLA, TGFBR3L, TANGO6, ZMYND15, SPANXA1, ZC3H18, CMTM3, SLC16A4, PLCG1, PIGV, NUDT4, ACTR3B, KANK3, AAR2, ZNF200, OR2A7, NXPH4, NGDN, RBM20,
PTGS1, SLC29A2, MTTP, PLPP6, CNTNAP3C, FBXL20, DUS2, SEMA4B, LTBP3, CLIC3, ITPA, FBXL19, IFITM1, SLC30A10, KCND2, PRDM12, NYNRIN, PITX1, COASY, ZNF629, MARF1, MAGEC2, PPP1R9A, NCOA6, UGT1A8,
TP53BP1, POC1B-GALNT4, EPM2AIP1, NAGPA, CMTR1, SLC66A3, DNASE1, DDO, HAND2, HPSE2, S100A4, ATAD2B, CD52, CSNK2A2, MATCAP1, KAT8, PROC, CERCAM, GALC, FGL2, EVC2, FRAT1, TMEM8B, HLA-DQB2, RAB17,
TMEM161A, RSPO4, MRPS6, TM7SF2, PDGFD, TNFSF18, PRNP, LRFN1, NGEF, BABAM2, PAIP2B, SNCA, SNN, RTP5, SRXN1, CHST14, INTS1, ITGA8, GLP2R, TRAP1, SORD, SPATA31H1, EPB41, ATP8A1, REM2,
DUSP13A, DNMT3A, UNC5D, CFB, EGLN3, ZFP14, LHX8, C17orf100, HNRNPH1, LHPP, SLC25A24, GDPD5, TM9SF4, PDE6B, CCDC178, CDS2, NINL, SMYD5, GLI1, DHX35, HTRA2, PCDHGA1, DHX57, SLC23A1, TBC1D19,
RWDD2B, NFATC4, DAZ3, MAP7D2, MIEF2, MLKL, TLX2, ZNF319, TLL1, M1AP, AKR1B10, ZDHHC15, SLC38A7, FOXF2, PITX2, ARMC5, ZDHHC7, KRIT1, CLIP3, CAND2, LMAN2L, SLC44A5, ASPH, EPCAM, ERC1,
B3GNT9, VPS33B, ASIC1, RALGAPA2, NKX2-1, WDR91, SLITRK6, DNAH11, NDUFAB1, SARS2, VPS9D1, PIAS3, CASKIN1, MGST2, CHD4, SRRT, KIAA0040, URB1, MOSMO, LRP10, CLHC1, KRABD5, ASPHD1, FAM234A, BHLHE22,
TBC1D24, GET1, ARAP3, EPN2, ZNF821, PLXDC2, LIAT1, IL22RA1, SLC9A5, GPN2, TMEM221, CASK, FUS, KIAA0232, BMP5, TMEM139, ZBTB12, ITSN1, IL17RC, TXNDC11, TSC2, TBC1D10C, ZDHHC8, TARS3, KLHDC7A,
CADPS2, PDE3B, CTSH, SPANXB1, PALM3, TNFSF10, UNC45A, KRT8, BLTP1, PDCD1, CNPPD1, TCTN1, FUOM, P2RX7, WDPCP, RPGRIP1L, RNF215, SLC5A3, CA5A, PNKD, PDGFRA, GJC2, MMP1, SLC5A6, TRDMT1,
MAVS, EXOC3L1, APBB2, PIGG, PABPN1, SETD1A, LNX1, ADGRA2, AASS, CDYL2, EDC4, RHBDF1, UGT1A10, MRTFB, SLC2A10, RPS6KA3, PHKG2, COL9A3, ALDH5A1, SNCG, RCVRN, ARFRP1, TMEM186, PRR3, RIMKLB,
IMPDH1, ADAM17, ATP10A, VARS1, PCSK1N, AKAP6, CORO7-PAM16, HOMEZ, ATP6V1E2, HS3ST3B1, ZSCAN5A, SH3BP5, TMEM35B, ERC2, MCM3AP, SPTBN2, TCF25, EEF2KMT, TET2, SCNN1A, PDZD7, AUTS2, TELO2, MAPK3, NLGN4X,
VASH1, HOGA1, VAX2, RBL2, OBSL1, CFAP410, PDIA6, N4BP1, LY75-CD302, CLASP1, ARHGEF25, COG8, NDST2, JAKMIP3, SOX6, FAHD1, GDE1, BDH2, ARPIN-AP3S2, CLSTN3, PWP2, ANKIB1, KHK, E4F1, GGA2,
SMG1, UBE2QL1, EFNA4, HHIP, EID3, INHBC, IQGAP2, CMTR2, COL11A1, GRIP2, PDGFB, PTCH1, FSTL5, PLXNB2, FAM110C, FZR1, SOX4, ZNF786, RPS6KA6, HS6ST3, SETD1B, NUDT16L1, GIMAP2, SLC46A1, SSC4D,
ABCC5, BMP4, CYP2B6, ZNF326, E2F4, PCDHB14, HPGD, SLITRK2, FAM133A, ALDH2, VSIG10, ABCC2, C8orf74, ULK2, GLTPD2, COPG2, SPATC1L, KCTD11, DOK5, TTC8, VPS16, UNKL, GJA1, CBLN2, TRAPPC12,
NBAS, SLC22A5, DHODH, IFT140, CCDC184, TRO, CFAP298, HFE, ABI3BP, BICRAL, TTC13, TSPEAR, ZNF500, NSG1, IFT38, TMEM37, GAS2, CHST15, POGLUT1, MSL1, CES1, ARHGEF35, COG4, SLC4A11, HCFC1R1,
S1PR5, ZFP90, NOMO2, PPP1R9B, VPS35L, EFNB3, SUCNR1, SREBF1, TMEM63C, CGREF1, RNF149, DPCD, SRMS, ABCC1, LRRC61, HOMER1, TET3, THOC6, CACNG8, NUAK1, NOL3, CPQ, GALNT9, TBX6, HAS2,
CLN3, CERS4, NR2F1, SULF2, SYNGR3, CD96, PRR14, CD5L, MAB21L1, SNTB1, NKX2-4, TSHZ2, RALGAPB, CFAP263, LARS2, SNX17, EID2B, PLAC8, HDDC3, AKR1C1, AMOT, TMEM45A, CNTNAP3, NRSN2, RNF217,
GPLD1, NAT14, NTHL1, CCNJL, TIMCC, C20orf144, GTF2I, DCC, MATN2, PCDHGB2, MALT1, COG7, PPP1R3F, FAM174A, SLC47A1, PCDHGA4, RBMS3, USP34, SOX12, NEK8, RARB, SNX29, TEK, RNF112, LLGL1,
CHD6, DHX38, ADCY8, MGRN1, NBEAL2, ZNF746, MCTS2, GATB, CTTNBP2, PLXNB1, TMEM231, C4A, DYNC1LI2, OR2H2, TEX13C, SGCZ, TENM3, NXPE3, ABHD15, SULT1A2, DERL3, WFDC13, TMPRSS3, ZNF343, PLEKHH1,
TNRC6A, ARHGEF9, DSC3, PDF, GNPTG, ADNP, DALRD3, MPZL2, WDR54, ACY3, FBRS, ZNF467, PAX7, KIAA1671, GABRB3, C2orf81, PLEKHG1, FXYD6-FXYD2, ACTR1B, SLC6A6, ARSD, RTN4, FAM240C, NOMO1, MAGED4B,
ADGRL1, GRID2IP, VAV3, PPP1R21, UGDH, CORIN, TGIF2, CLCN3, MEGF9, HOXC8, SCARB1, SEMA4D, MBTPS1, CRTC3, RAPGEF5, SCN4B, C6orf120, MYO18A, C4BPA, HSPA1L, DDIT4, PRKCD, DOK4, ELMO2, PLAC1,
SLC4A4, CRYBG1, PCSK4, HOXB13, PCCA, HBG2, RBMX, SYT13, UNC5CL, IFT70B, SULT1A1, MMP14, TASP1, MFAP4, BTG2, OR6K3, IGSF9, BCKDK, CCL2, ATRN, LIPC, TSPYL4, UNC93B1, ANGPTL6, RAB26,
ZBED6, PDE5A, C4B, DOCK8, PCDH7, PNPLA3, WDR4, SLC33A2, MYH1, SRSF2, SPAG4, CELSR3, PIGU, DGUOK, ACACA, PTPN13, MAP2K6, RNF40, PCOLCE, DNAJA3, KCNE4, C14orf119, PRDM5, ADAMTSL1, SAMD15,
ZNF334, KRT4, ARHGAP30, PPFIA4, NME3, LARGE2, SLC29A3, NBEA, MEMO1, U2AF1, CXCL16, ITPRIPL2, KNOP1, MON1B, RNASEH1, ALX4, RIMS1, PCDHA4, VPS33A, NRG2, FSTL4, CALY, MAGED4, ADRA1D, ATP5PF,
DIDO1, SMIM34, MAGEC1, XXYLT1, DACH1, SOX5, SLC4A3, TMEM130, ZBTB46, CCL15, EXD2, ACOX3, ATP9A, TMEM184A, MRPL53, NKX2-8, TNS3, B4GALNT4, TMEM131, BFAR, MAML3, DLK2, MOCS3, NDRG1, RTL4,
SNX10, CROT, IL20RB, LANCL2, LAMB4, MBNL3, PPIL2, FBXO41, ACSM3, FAM174B, COL14A1, TAF1C, PURB, AGPAT3, CCDC142, ATP7B, PLA2G15, NUDT18, DAZ1, ATP2A2, MAN2A2, ROGDI, C11orf71, MFSD8, TRAPPC14,
LRRC10B, FAM78A, SLC1A3, RHBDD3, AKR1C3, TRRAP, USP22, OTX1, ZSCAN32, ACP2, TFAP4, ZNF710, XYLT2, NLGN2, ERVMER34-1, PDE3A, HHIPL1, AMPD2, FGF13, ADAMTS1, L3MBTL2, ARID5B, ZC3H11B, EBPL, CHODL,
MAPRE3, ANO5, DAZ4, FNDC11, ZNHIT2, DDR2, TP53TG3F, STXBP4, TRIM46, ARHGEF37, CNTNAP4, FASTKD5, DYNLRB2, CDKL1, CRB2, FBN1, COMT, SERPINH1, BST2, PLA2G3, PDE6A, EMP2, NECAB3, PHF20, PCYOX1L,
ALG3, FAM171A2, PIK3C2B, MRPL30, TTC38, PSD4, HPN, ANKS3, DRC4, SLCO2B1, RNASEL, CDC42EP2, LOXL3, SULF1, SAXO4, TLE4, ANO3, NELFCD, ZNF775, C1RL, CARD9, KCNH2, PRMT3, ALDOC, HS6ST2,
PARN, GPSM3, TXNRD1, MED12L, FUZ, BFSP1, RTN4R, AKR1C2, RIPOR3, HYI, PIEZO1, HOXA4, DCAF5, CDH19, TNFSF13, MYH8, SIDT2, CYP4F12, SEL1L3, CES2, NUDCD3, TUFM, CDK13, TMPRSS15, DUOXA2,
CECR2, LCK, TLR3, KDM8, BRSK2, PLCG2, LRBA, ZMYND8, IDH3B, MROH8, ADGRL3, ARHGAP9, TERF1, STAMBP, SEMA3F, G6PC2, FKBP10, TM6SF1, USP30, CRTAC1, SOS1, MOGS, CRAMP1, USP25, BRF1,
ALDH3A1, ATP11C, SLC29A4, EBF4, TFR2, NUDT17, TGFB3, RNF216, INSC, BAMBI, WDR59, AUP1, PAMR1, HERPUD2, UBE2I, WNT5A, FRY, BEAN1, GPR162, KIDINS220, FGFBP3, SEMA6D, DNAAF9, SACK1D, ADCY9,
C1QTNF6, MAN1C1, TMEM145, SPANXA2, DCTN5, SELENOO, CEP20, KIAA0319L, CALB2, FJX1, SALL2, BCL2L2, TP53I3, ZNF668, UNC79, MEIS1, STPG3, AMER1, FBXO44, NOB1, MTA3, ACVRL1, CD33, DECR2, FAM117B,
HAUS4, PDGFRB, TRDN, ZNF174, NPAS3, RUNDC3B, COX18, MYRF, PRRT3, NQO1, PDE1C, KLHL31, DGCR2, MYO7A, TGFB1I1, EFEMP2, SNRPN, NOL4L, KDM5D, MEN1, NLRX1, STEAP2, AP5S1, MID2, TCFL5,
NPRL2, BAHCC1, MXRA8, SEMA4C, IGFBP5, SYNPO, ADGRL4, UGT1A9, TMEM102, ICA1L, SLX1A, CNKSR1, SPINT1, KMT2C, SLC24A1, TRAPPC10, TSPAN32, ZCCHC3, MELTF, CA12, CMTM4, STX4, DDX19A, FBXO2, PPP4R3B,
PCDHGA7, ORM2, NUP210, RNPS1, TMEM150B, LAMB1, HSPB7, PIGQ, TMEM25, UFSP1, SLC7A11, ZNF74, FYCO1, ORAI3, TKT, D2HGDH, LAMA4, TSKU, ZKSCAN1, ACIN1, SEMA4F, PIANP, PRB3, SPNS1, RHBDL2,
AREG, CCND2, NRG4, EFNA1, CNTNAP3B, CCDC24, E2F6, SYBU, NIPSNAP1, ZKSCAN2, DBN1, SPANXD, PATJ, CLEC11A, ACOT11, NDUFB10, TOGARAM1, BCAT1, POLR1A, RELN, LGALS12, ANKRD18A, FOXR2, SLC75A1, CYP4F11,
TTC27, ARHGAP28, CCL14, NCOA2, SRRM2, KAZN, AJUBA, ADAMTS9, KIF16B, DHFR2, TRMT1L, RTKN, DORIP1, TNFRSF1A, PHAF1, DNAH2, NFE2L1, SLC47A2, B3GNT4, CARNS1, KDM5B, GLB1L2, GNAL, CIAPIN1, L3MBTL3,
ZNF638, TMC6, EPHX1, HEMK2, RNF103, CMTM8, ANKRD50, EARS2, FBXL22, DENND11, TCN2, REL, LPCAT4, TTC14, METTL9, KIAA0319, PDSS2, HSDL1, EEF2K, ARMCX5-GPRASP2, ADORA3, TMEM131L, TNN, CYB5D1, LIPT2,
ABCA3, PLXND1, ADGRA3, LAMC3, ZNF646, VSIG10L, TACR1, ALPK1, NFS1, PDIA2, VPS54, KCNE3, IGSF10, MUC15, TENT4B, DCTN1, BARX1, THADA, ATRAID, ADCY7, FAM13A, ANGEL1, LEF1
